Gene set: DDR1 knockdown 96h HEPG2
Species: Homo sapiens
Database: Enrichr library L1000 Kinase and GPCR Perturbations
Set type: genes differentially expressed after knockdown, knockout, mutation or overexpression of the named gene
Resource: https://clue.io/

Up-regulated or higher (300):
ABCC6, ACADSB, ACSL6, ADRA1A, AFG2B, AHDC1, AHI1, ALMS1, AP3S1, APC, APOF, APOL5, ARHGAP11A, ARHGAP25, ARHGEF12, ARVCF, ASMT, ATG12, ATP11A, ATP2B3, ATP8A2, ATPAF2, AVPR1A, B3GALT1, BBOX1,
BHMT, BICRA, BIRC3, BIRC7, BMP3, BMP8B, BTN2A3P, CACNA1E, CACNA1I, CACNA2D3, CCDC121, CCDC30, CCDC59, CCL27, CDC14A, CDH8, CDK5R1, CEBPE, CELA2B, CEP97, CHAT, CHN1, CHRNA1, CIB2, CIC,
CLDN11, CNOT4, CPNE6, CPT2, CREBBP, CSGALNACT1, CUL3, CYB561, CYP11B2, CYSLTR1, DBF4B, DHX34, DLGAP2, DNAI1, DNAI4, DOC2A, DPF1, DPY19L1P1, DRC8, DRD3, E4F1, EDN2, EFCAB6, EPB42, EPS15L1,
ERICH1, ERN1, ETV3, EXOSC1, FBL, FCAR, FCGR1A, FCN1, FETUB, FFAR3, FLJ11292, FLJ13224, FLJ20712, GEMIN8, GIT2, GJB4, GLRA1, GNAO1, GPLD1, GPR173, GPR4, GPR75, GPR88, GRIP1, GRIP2,
GTF2F1, H2AC16, H2AX, H3C1, H3C3, H4C7, HIF3A, HNRNPDL, HNRNPU, HOXA7, HR44, ID2, IFNA21, IFNW1, IGSF6, INSL3, IQSEC2, ITSN1, KATNBL1, KCNV1, KCTD13, KIF1A, KLHL2, LCOR, LGI1,
LILRA1, LIPA, LLPH, LOC100131825, LOC100134713, LOC220077, LOC284244, LOC729164, LPAR2, LPO, LRAT, LRRC23, LRRC59, LRRN2, LTB4R2, MAG, MAGOH2P, MAN2B2, MAP2K5, MAP3K11, MAPK8IP1, MARK3, MARK4, MASP1, MAST2,
MBL1P, MC2R, MC3R, MED12, MED14, MEF2D, MEOX2, MTCL2, MYB, MYH3, NBN, NDUFAF7, NEURL1, NHERF2, NOD1, NRDE2, NSUN7, NUP160, NUP43, NUP50, NXF1, ODR4, OPN1SW, OR2B2, OR3A2,
OR5I1, OR7C1, OXCT1, PABPN1, PAN2, PCDHA6, PCDHGA1, PCSK6, PDE5A, PDE6A, PDE6H, PDE7B, PDGFB, PDIA2, PDPN, PELI2, PHC3, PHLPP1, PIK3R4, PLAAT4, PLD1, PLPPR3, PNLIPRP2, POU6F1, PPY2P,
PREX2, PRKAR1B, PRKCG, PRKCQ, PRKN, PRMT8, PRX, PRY, PVT1, PYGO1, RAB11B, RAB40AL, RAD52, RALGDS, RAPGEF5, RAPSN, RCVRN, RIBC2, RNF2, ROS1, RPGRIP1L, RRAGB, SARS2, SCAPER, SCRN3,
SEC14L3, SEPTIN4, SH3PXD2A, SHISAL1, SIN3B, SIX5, SLC25A14, SLC25A42, SLC7A4, SLCO1A2, SMNDC1, SNX13, SOX1, SOX2, SP3P, SPN, SPSB1, STAM2, STRN3, STRN4, SUPT7L, SYNGR4, SYT5, TBR1, TBX1,
TBX2, TCP1, TCP10L, TFCP2L1, TMEM209, TMEM39B, TNR, TRAPPC10, TRAPPC6A, TREX2, TRHR, TRIM3, TTBK2, TTI2, TTLL12, TTLL5, TUBGCP4, TUBGCP5, TULP4, UBE2B, UBE2O, UBE3A, ULK4, URB1, VAV3,
VENTXP1, VIPR2, VOPP1, VPS50, VSX1, WDR47, WRNIP1, XCR1, ZBTB7C, ZCCHC4, ZCWPW1, ZKSCAN7, ZNF155, ZNF197, ZNF214, ZNF225, ZNF235, ZNF274, ZNF440, ZNF500, ZNF613, ZNF614, ZSCAN26, ZWILCH, ZXDB

Down-regulated or lower (300):
CIDEC, ARHGEF5, TNFRSF8, FN1, ENTPD2, EEF1A1, IL17RC, CEBPB, MRPS11, DDAH1, RPS13, SDHB, ANP32B, CHPF2, ANXA7, RBM28, PMS2P1, SLC6A20, OXA1L, ME3, RPS16, FUT6, PLA2G3, DNAJB12, RPL41,
C13ORF41, SIGLEC7, SMO, ZNF79, POGLUT1, LRRC61, AEN, TUT1, DCPS, ITK, RPL30, AGPAT2, SSTR1, DES, RASSF8, RPS12, GJB3, ZHX3, POLDIP3, FH, CHCHD3, KIR3DX1, TINF2, B3GNT3, RGS6,
PPP1CA, MUC3A, NFRKB, TADA3, INPPL1, NXF2, TNP1, GCNT2, SEL1L, MPP1, PIGO, UBE2D4, ART1, RCAN3, RPS20, ATOSB, TASOR2, RORB, SLC35F2, RPS27, DIO3, HEXA, UBE2G2, RPS29, ATP8B2,
HOXD9, UBE3C, ZC4H2, NF2, ABHD11, PEX16, TMEM134, TRMO, DDX27, PHF7, TPSG1, PRKCA, SLC7A7, ZCCHC14, OR10C1, GUCA1B, PPCS, OTOR, CFAP70, TMED9, SLC13A4, NPTX2, HOXC6, NXT1, RPS24,
CSNK1A1, NDST1, UPK3A, ASIC4, UBOX5, LOC100507284, ACSL3, WDR59, ITGB4, QTGAL, DAG1, FKBP6, EEF1G, RPL11, UBTD1, DDX28, RPS7, ATXN7L1, RAB22A, NAGLU, GSTT2, BORCS8, RNF126, CRYBA2, EDA2R,
IDH1, GUK1, TBL2, PPIL6, INSL6, MRM1, DAP3, DNAJC22, KLHDC10, THOP1, ANKHD1, IGF2-AS, CUL5, CHMP4A, OSBPL10, TRPM3, TRIP4, PSME1, UMPS, RPL24, MTSS2, BANP, BPNT2, ZFPL1, TLE6,
CALM2, PPIB, AVPR1B, VAPB, ZNF282, RPSA, FOSL1, LIMK1, CABP2, NPEPL1, SEC22A, TREH, SMAD9, CNIH1, ATP6V1A, SLC26A1, DRG1, ZNF280A, TNKS, CHRNA6, SUPT20H, B4GALT1, POP1, ERAP2, NFKBIE,
PPP2R3C, LOC647070, SLC33A1, GRAP, DDR1, RAI1, HIPK3, LSM4, GOSR2, SOAT2, PCMT1, RNLS, CHD4, PREB, ZNF45, AURKAIP1, AURKA, CASKIN2, CCDC28B, MAL, OXCT2, NLE1, MS4A5, TPSD1, HABP4,
GALK1, TLX1, EPS8L2, MBD3, HDAC11, PFKFB4, LGI2, PTBP1, RPS18, KIF1C, HNF1A, NIPA2, ST8SIA2, F12, ASIC2, SELL, TPT1, OXSM, KSR1, DUSP3, EDC4, DAPK3, RPL32, ZNF821, DCAKD,
SYDE1, TARDBP, VWA7, UPK1A, RBBP9, RPL27, CLCC1, RASSF7, RTCB, SSX5, DUSP26, RPS3A, CSNK1G1, YBX3, ECE2, SLC12A4, KCNH2, LLGL1, TXNRD2, KRT35, DICER1, RPS4X, PODXL, TIMP4, SSTR5,
ARHGEF2, SCIN, ANXA2P3, GNAS, VPS4A, BLVRA, HSF2BP, GBF1, PCYT1B, SPG21, PHLDB1, JRK, SVIL, WDR73, AGFG2, TNK2, RGS12, PRR34, RBP3, SLC9A6, RPS10, EMC1, PCBD1, RPL9, ATG4B,
RNF13, SNX11, ELF3, PEX10, ABCA12, H2AP, SEC13, GDF15, RPL29, KRT23, PDIA4, HDAC3, MGAT5, FXYD5, GMPPB, FASTK, LCAT, KLC2, TMED3, REV3L, GPRIN2, NES, DCHS2, NIF3L1, RITA1
